# NOP10

Organism: Homo sapiens
Source: Harmonizome dataset LINCS L1000 CMAP CRISPR Knockout Consensus Signatures
Set type: gene perturbation
Association: gene-gene associations by differential expression of gene A following perturbation of gene B
Measurement: gene expression by L1000 assay

NOP10 ribonucleoprotein. This gene is a member of the H/ACA snoRNPs (small nucleolar ribonucleoproteins) gene family. snoRNPs are involved in various aspects of rRNA processing and modification and have been classified into two families: C/D and H/ACA. The H/ACA snoRNPs also include the DKC1, NOLA1 and NOLA2 proteins. These four H/ACA snoRNP proteins localize to the dense fibrillar components of nucleoli and to coiled (Cajal) bodies in the nucleus. Both 18S rRNA production and rRNA pseudouridylation are impaired if any one of the four proteins is depleted. The four H/ACA snoRNP proteins are also components of the telomerase complex. This gene encodes a protein related to Saccharomyces cerevisiae Nop10p. [provided by RefSeq, Jul 2008] (NCBI Entrez Gene Database, 55505)

Increased expression (249):
MAGEA3, IL32, SERPINF1, TFF1, COL15A1, CXCL13, TFF3, DES, USP7, PRAME, SLC39A14, MAGEA12, SFRP1, RPS4Y1, ASPN, STC1, PTGER3, SYNGR3, UBE2E3, TSPAN4, C1S, ROBO1, ATP6V1D, AKR1B10, CCL20,
MBD1, LUM, TIMM22, TGM2, CLTB, CHKB, CCL5, PLOD2, PLA2G2A, MAN2A1, P2RY14, MOXD1, C3, MYBPC1, FBLN1, GOLM1, ODC1, CEBPB, STEAP1, CRISPLD2, ANO10, UGT2B17, MAGEA1, CLCA1, AMDHD2,
GPD1L, SLC7A1, PI3, SPINK5, RBKS, CNN1, EIF1AY, MBOAT7, GFPT2, RELB, SERPINB8, GZMK, IRF8, IL1R2, KDM5D, RAMP1, TNNC2, STAT3, POLDIP2, AMPH, SEMA3C, CST3, ACOT7, GNAS, FIS1,
RNASET2, RGS10, TGFBI, AACS, TNNC1, MT1X, NBL1, ALDH2, SATB2, AKR1C2, MIR22HG, ADAMDEC1, ZCCHC24, IL6, ACTG2, MMP11, MYL2, PLCG1, TWF2, PIK3CD, ENPP2, CEL, STOM, POPDC3, MSRB2,
BAG2, MS4A6A, TTN, TPM3, EEF1A2, MFAP4, CAMK2N1, TGFB3, SVIL, MT1G, IGF1, MLXIP, IGFBP1, CD2, WSB2, PRDX6, XPO7, COL5A2, FZD5, ABCA1, COL6A2, ITK, JPT1, USP13, CSRP3,
WFDC1, CIDEC, KDSR, LTB, EMC3, MMP3, ISG20, PINK1, TNIP1, ADIPOQ, C14orf132, LGALS3BP, SLC16A1, HERPUD1, GREB1, TPX2, PTGES, MAGEA4, DSP, ETFB, EIF2S2, MAB21L2, LDB3, ACTN2, NDN,
GMDS, CDIPT, DIO2, SEMA3B, CLIC3, PLXNA1, SLC26A3, TATDN2, COQ8A, CTSK, CSF1R, SCARB1, MYH2, CD70, ACTA1, POSTN, CD3D, MSX1, LDLR, IKBKE, RETREG1, CH25H, EGR3, PLTP, UGT2B15,
RTL8C, PPP1CC, CCR7, KRT18, MDFIC, EIF5B, MAOA, PSAT1, RRP12, FMOD, AOC3, PXMP2, UGP2, SIAH2, SYNGR2, PTCH1, MT2A, LAMA2, MXRA7, SLC19A2, RHOF, CCNG1, TUBB2A, SLC38A1, RBPJ,
DBN1, DEFA5, SMPX, ADAMTS5, PLCB4, CXCL8, HSPB8, COL6A1, IL2RB, COL5A1, PSAP, GDE1, CES1, MT1H, RRS1, AKR1C1, PRMT1, EIF4A3, IL21R, TMEM59, FOSL2, BCL11B, CASQ2, REG1A, ODAM,
SI, TRIM32, GSPT1, JUNB, COL1A1, ZBTB35, MITF, ID1, CD3E, CAPNS1, CHRDL1, GYG2, MYL1, EPHB2, FAM50A, GULP1, PDE3B, PYGM, TRIP12, UCP2, AP1S2, SRM, LRRFIP1, ANXA5

Decreased expression (248):
SSBP2, MAP7, TACSTD2, SCGB1D2, SCGB2A1, ADIRF, NTRK2, KRT19, KAZN, ARHGAP29, ARHGDIB, ADD3, RAPGEF5, CRABP2, PROM1, SCGB2A2, SLC39A8, RNASE1, LTF, SPINK2, GUCY1A1, CLU, CHI3L1, IGLL1, ID4,
NDNF, AUTS2, KCTD12, FOLR1, CTSD, CPA3, KRT23, AQP1, AHR, AZGP1, CHST15, SORL1, CD9, CTNND1, ENPP4, PLEKHM1, PTK2B, PELI1, ATP8B1, ERG, GATM, MMP7, VTCN1, CLC, BMP4,
GUSBP3, EFNB2, CDH3, FAM107A, HIP1, ITGA8, TSPAN12, ZDHHC6, HTRA1, ENC1, BBOX1, NPIPB3, NPR3, ZNF264, S100A8, SLC34A2, GUCY1B1, PRG2, KRT14, CD52, HOPX, KRT5, ZNF395, ADGRF5, CTBP2,
LEPR, LRP2, ANGPT1, ICAM2, OAT, DPYSL2, SOX9, CDKN1B, HBB, DHFR, ADM, PDGFRA, MN1, CDH11, BGN, ST6GALNAC5, ENG, VCAM1, ITPRID2, CXCL14, ALDH8A1, KLK6, GPM6A, CLDN3, PLAAT4,
SWAP70, RPA3, PLK2, SHB, WASL, DPP4, KCNK5, CYP4B1, GOLGA8H, ESR1, METRN, IRX5, PPBP, RGCC, MSN, TPSAB1, NOTCH1, WT1, ALOX5, ANXA1, PON3, CPB1, ZNF22, SCG5, PLAAT3,
HS3ST1, PDZK1, DAPK1, COG7, ARL4C, PTPRZ1, PIP, KLK7, CD69, WEE1, CLDN10, RHOBTB3, ALCAM, APLP2, ERLIN1, SPIN1, KLK8, CRYAB, PEG10, FRZB, TRIM29, CLIC5, CRISP3, RAB8A, ARMCX1,
BCAT2, PAPSS2, TEX30, GPM6B, VNN1, FEZ1, CDC7, DCUN1D4, RCBTB2, XIC, PAN2, KLK10, FTO, AEBP1, MAP3K5, NPTX2, HMGCS2, CSRP2, GJA1, COL4A3, LGALS3, BCL7B, KLK5, STS, GUSB,
PBX3, NR2F1, RBBP8, PRUNE2, RCAN2, KLF3-AS1, PPFIBP1, SMURF2, MSMO1, FGFR3, FSCN1, SQSTM1, STK26, ZBTB20, NME5, LAPTM5, RNASE2, PTPRN2, RBM3, SC5D, SQLE, FJX1, ITGA4, IFNAR1, CCND2,
ZFP36L1, APOC1, NFASC, ATP7A, CELSR1, SORBS2, SLC15A2, LPAR6, ABLIM1, SLPI, HOXD1, HAUS2, GALNT3, ZBED2, SMC1A, TPM4, CD300A, PLIN2, AKAP8, CCNA1, CRIP1, FEN1, ABHD18, SH3YL1, CENPU,
INAVA, GATAD2A, CBX5, TNFSF13B, GLUL, MEIS2, FLRT3, TDO2, QKI, ZNF329, TPD52, SCN3A, GABRP, GMNN, FLCN, PCTP, LRRC37A3, MAGT1, MYO5C, ARHGAP22, PPP2R2B, CP, SOCS2

Link: https://ncbi.nlm.nih.gov/gene/55505
